Organism: Homo sapiens
Source: CM4AI KOLF21J CRISPRi Gene Perturbation Atlas, Harmonizome

Up-regulated genes (682):
AARS2, ABHD17B, ABI1, ACADS, ACKR4, ACOT13, ACOT9, ACSL1, ACSM1, ADCY6, ADRA1B, ADRA2B, AFF2, AFG2B, AGO1, AGO3, AJAP1, ALDH3B1, ALX3, AMBP, AMPD2, ANAPC10, ANKRD31, ANKRD36, ANKRD65,
ANKZF1, ANTXR2, ANXA6, AP1S1, APP, ARF1, ARHGAP22, ARHGAP44, ARHGEF12, ARL8B, ARRDC2, ART3, ASF1A, ASPH, ATE1, ATOSA, ATP11C, ATP6V1D, ATP6V1G2, ATP8B4, B3GNT3, B3GNT8, B3GNT9, BBOF1, BBS5,
BCL2L14, BCLAF1, BCS1L, BEND4, BEST1, BICD2, BMP6, BMP8B, BRME1, BTBD1, BTG4, BTLA, C11orf87, C1QL3, C1QTNF3, C22orf23, C2CD4C, C3, C4orf50, C8orf58, CACNB2, CALCRL, CAMK1G, CAMSAP1, CARD14,
CBX1, CCDC102B, CCDC163, CCDC177, CCDC59, CCDC62, CCDC68, CCDC88C, CCDC92, CCNA2, CCNE1, CD101, CD200R1, CD276, CD58, CD70, CDC42BPG, CDCA3, CDH2, CDK17, CDS1, CDX4, CENPC, CFLAR, CGRRF1,
CHD2, CHD7, CHRNA3, CISD1, CLDN11, CLIP4, CLN5, CLSTN2, CMTM8, CNGA4, CNN3, CNTN2, COG4, COL11A2, COL1A1, COL5A3, COLEC11, COPS3, CPEB2, CPNE8, CPT1B, CREBL2, CREBRF, CRIM1, CRIPT,
CRLF2, CSNK1A1, CSPG4, CUEDC1, CUL7, CWC22, CXCL14, DAAM1, DAP3, DCAF7, DCDC2, DDIT3, DDX19A, DES, DGCR8, DHX32, DHX36, DIS3, DLAT, DMP1, DNA2, DNAI3, DNAJA1, DNER, DOCK9,
DPF3, DPP6, DRAXIN, DRC3, DSP, DSTYK, DUSP13B, DYNC2LI1, E4F1, EFNA1, EIF2AK2, EIF3A, ELF1, EPB41L1, EPHA3, ERCC3, ERVH48-1, EXOG, F11, F2R, FA2H, FAM110D, FAM133A, FAM171B, FAS,
FBXL12, FBXL16, FBXO24, FEZF1, FGF22, FLT4, FNBP1L, FOSL2, FOXO1, FPR3, FRMD1, FZD8, G3BP2, GABRA2, GADD45G, GAL3ST4, GALE, GALNT16, GANC, GAREM2, GBA3, GDF5, GEM, GFRA3, GHR,
GIPC3, GJA1, GLCCI1, GLT8D2, GNG11, GP1BA, GPC4, GPR158, GPRC6A, GPX5, GRIA1, GRIA4, GZMM, H2AC15, H3-3B, H4C11, HAPSTR2, HAS1, HAUS5, HCFC2, HCN2, HCRT, HCRTR1, HDGFL3, HMGB2,
HMOX1, HSD17B1, HSD17B14, HSD17B2, HTR3A, HUS1B, IAPP, IDUA, IGF2R, IKZF1, IKZF5, IL12A, IL2RB, ING5, INHBE, INTS4, INTS7, IRX2, ISCU, ITGA1, ITM2C, IZUMO1, JAG1, JKAMP, KANK3,
KANSL1L, KBTBD3, KBTBD4, KCND1, KCNJ1, KCNJ9, KCNQ1, KCP, KDM8, KIF5C, KIRREL2, KITLG, KLB, KLF9, KLLN, KYAT1, KYAT3, LETMD1, LLGL1, LOC124904942, LOXL4, LPIN2, LRBA, LRP1B, LRPPRC,
LRRC51, LRRIQ1, LSM14B, LYSMD1, MACROD1, MAD2L1BP, MAGEA4, MAGEB3, MAP10, MAPK15, MARCHF10, MARCHF11, MAST3, MBD1, MBNL1, MBTPS2, MDGA1, MEF2D, MEIS2, MEP1B, METTL27, METTL6, MGAT4B, MICOS10-NBL1, MIGA1,
MIS12, MKNK2, MLKL, MLYCD, MMAA, MPHOSPH10, MPHOSPH6, MPP1, MRAP, MRFAP1, MRPL13, MRPL44, MS4A4A, MSL2, MTDH, MTERF1, MTG1, MTNAP1, MXD1, MYC, MYLK3, MYO1C, MYO3B, MYOZ1, MYPN,
NCK2, NDST4, NDUFAF1, NECAB2, NEDD4L, NEK7, NET1, NEU4, NFAM1, NHLRC2, NKIRAS1, NOL3, NOP10, NOS3, NOTCH2NLB, NOTCH2NLR, NOXO1, NPHP3, NPTN, NPY5R, NR1D1, NRCAM, NRDE2, NSUN3, NT5C2,
NUDT18, NUDT21, NUFIP2, NUP35, NUTM1, NXPE3, NXT2, OAT, OCA2, OGFOD2, OGT, OOSP1, OR10A5, OR2A7, OR2AJ1, OR2H2, OR56A1, OSTN, OTUB2, OVOL1, OVOL3, OXNAD1, PAGR1, PAH, PANK2,
PARG, PARL, PATE2, PATZ1, PAWR, PCBP2, PCDH1, PCDHA1, PCDHA4, PCDHGA5, PCGF1, PCGF6, PCSK4, PDE4C, PDE6G, PDGFD, PEX11A, PGBD1, PGM2, PGRMC2, PHACTR2, PI4K2A, PIAS1, PITPNM3, PIWIL4,
PKLR, PKN2, PLA2G3, PLAAT5, PLCL1, PLEKHA2, PLEKHA3, PLEKHH2, PLEKHN1, PLIN4, PLOD1, PLPPR4, PLXNA4, PM20D1, PMM1, PODNL1, POFUT4, POLR3B, POLR3GL, POM121C, PPP1R3A, PPP1R3E, PPP2R3B, PRAP1, PRB3,
PRDM7, PRIMA1, PRM1, PRNP, PROM2, PROX1, PRR13, PRR15, PRRG3, PSD4, PSG8, PSMA2, PSMD1, PTBP3, PTGDS, PTK6, PTPN22, PTPRN, PYCR3, PYY, RAB11FIP5, RAB38, RAB39B, RAI14, RAP1GDS1,
RAPGEF3, RASA2, RASA4B, RASD1, RASGRP4, RASSF9, RBFOX2, RBM5, RCC1, RCOR3, REC114, RELCH, REM2, RGMB, RGPD3, RGPD5, RHBDD2, RIPK2, RIPPLY2, RNASE4, RND1, RNF113B, RNF144A, RNF150, RNF225,
RNGTT, RPAIN, RPF2, RPH3A, RPL3L, RRH, RSPH10B2, RSPH6A, SAMD10, SCD5, SCMH1, SCN3B, SCNN1A, SCPEP1, SCRG1, SCYL2, SDCBP2, SDE2, SEC14L1, SEC14L5, SEC23A, SEC63, SEMA3B, SERPINB8, SERPINE3,
SFPQ, SGCB, SH3BP2, SH3GLB1, SH3KBP1, SH3PXD2A, SIAH3, SIK1, SKAP1, SKIC3, SKIDA1, SLC12A4, SLC12A5, SLC12A6, SLC16A12, SLC23A3, SLC28A1, SLC2A7, SLC30A7, SLC38A6, SLC46A1, SLC5A4, SLC8A3, SLFN11, SLIT3,
SMAD7, SMCO2, SMIM43, SMIM47, SNAI2, SNTB2, SNX8, SOSTDC1, SPAG7, SPATA2, SPATA2L, SPDYE2B, SPI1, SPMIP6, SPRR2F, SPTLC2, SSX2IP, ST3GAL1, ST8SIA3, STARD13, STARD3NL, STBD1, STEAP4, STOX2, STPG2,
STRC, STRN3, STX5, SULT1A3, SV2B, SYAP1, SYNCRIP, SYNGR4, SYT7, TAF5, TAGLN3, TBC1D10A, TBC1D15, TBC1D19, TC2N, TCF12, TCIRG1, TEN1, TENT2, TERF1, TEX38, TGFB2, TGFBR3L, THAP9, THOC1,
THPO, TIE1, TIMM23, TIMMDC1, TIPIN, TM4SF18, TM6SF2, TMC4, TMC7, TMC8, TMEM132D, TMEM150A, TMEM185A, TMEM213, TMEM259, TMEM278, TMEM33, TMEM41B, TMEM45B, TMOD4, TMPRSS6, TNFAIP3, TNFRSF10B, TNFRSF11B, TNS1,
TOMM40L, TOP3B, TOR1AIP2, TOR1B, TP53TG5, TPCN2, TPRKB, TRA2B, TRIL, TRIM68, TRPM8, TSC1, TSC22D2, TTC16, TTC21A, TTC31, TTYH2, TXNDC15, UBE2V2, UBE2W, UBL5, UNC5A, UNC93B1, URI1, USP46,
USP50, UXT, VAMP8, VAPB, VARS2, VLDLR, VMA12, VPS9D1, VSIR, VTCN1, VWA5B1, VWA7, WASHC4, WBP1L, WBP4, WDR88, WFDC1, WNT5B, WSCD2, WTAP, YBX3, YEATS2, YPEL5, YY1AP1, ZBTB10,
ZCWPW1, ZDHHC15, ZFP36, ZFP36L1, ZIC2, ZKSCAN5, ZKSCAN8, ZMYM5, ZMYND12, ZNF14, ZNF180, ZNF20, ZNF233, ZNF254, ZNF317, ZNF329, ZNF343, ZNF384, ZNF417, ZNF486, ZNF492, ZNF497, ZNF563, ZNF644, ZNF675,
ZNF70, ZNF708, ZNF783, ZNF844, ZNF91, ZP3, ZSCAN22

Silenced gene: WDR75
